Organism: Homo sapiens
Source: Harmonizome dataset CMAP Signatures of Differentially Expressed Genes for Small Molecules
Set type: small molecule perturbation
Association: gene-small molecule associations by differential expression of gene following small molecule perturbation
Measurement: gene expression by microarray

Increased expression (96):
ZNF609 FLT4 RAB11FIP3 GAL3ST4 DOHH ZNF337 YIPF4 MEFV EGR1 SLC6A9 YOD1 ZNF675 RAB11FIP5 MARK4 STC2 OVGP1 PATZ1 EEIG1 TMPRSS15 SCAMP1 NNAT CYP2W1 MYO1C COL17A1 MSRB2
AGRN SRSF1 KIF1B SH3BP5 CYP2A6 FERMT1 TIMELESS CFP RCAN1 PCBP4 NDE1 NUMA1 MVK SLCO2A1 H2AC15 FOXG1 MCCC2 HPCAL4 MBTPS2 MAPK7 PRUNE2 KCTD13 PCNX2 ALDH7A1 DGKA
KHSRP RRN3P1 HOXD1 SLC7A8 DMRT1 PCGF3 PTPRA HOXA10 RBM19 PRMT2 HSF1 CRK NCOA1 SOS1 CD47 USB1 FGD1 PLA2G5 PMP22 H3C11 ZNF276 IGHG1 UBE3B ZNF43 HPS4
TRAIP SPON2 KHDRBS1 COL1A1 GBP2 STX3 SIGLEC8 IRF2BP1 HCFC1R1 FAM3A ZFYVE16 TRD MFAP3L SMARCD1 TRAF3IP3 STBD1 ABCG2 ACTA1 CTSO NEDD9 TRIM3

Decreased expression (99):
ABHD11 ACTR8 ACVR1 ADGRE5 AEN AGO1 ANKZF1 APOL6 ARAF ASAP1-IT1 ASPSCR1 ATAD2B ATF7IP2 ATG16L1 B4GALT2 BCORL1 C11orf68 C1GALT1 CBL CCDC15 CILK1 CLN6 DNAJC17 DRC8 DSPP
EDAR EIF2AK2 ELP3 EPHX1 ERMAP FAAP24 FGL2 FILIP1L FJX1 FKBPL FOS FUT8 GTF2IRD1 H2AC14 H2BC6 HDAC5 HP ITPKB JADE3 KCNMB3 KIF18A KLF1 LINC00339 LINS1 LYPLA2P1
MAP7D1 MARCKSL1 MCM9 MILR1 MLPH MUL1 MUM1 NAA80 NIPAL2 NPFFR1 NPM3 PARPBP PDE6C PHYH PIK3C2B PIM2 PLEKHM2 PPIP5K1 PRAF2 PRRC1 PRRG4 QPRT RAB8B RFNG RFTN1
RGP1 RPP38 RTL8C SGTA SLC25A22 SLC25A40 SMR3A SPR SPRYD7 SYNJ2BP TEDC2 TIPARP TLE5 TLR4 TMEM212 TUBA3C UPK3A VILL ZNF222 ZNF250 ZNF37BP ZNF552 ZNF668 ZNHIT2

Gene set: kawain-2337
